Signature: RAPAMYCIN
Species: Mus musculus
Database: PTMsigDB
Category: sites that change under a treatment, curated by PhosphoSitePlus

Proteins with sites that go up (2):
- Akt1 (Akt serine/threonine kinase 1): T308 up; PMID 19935711, 26551880
- Eif4e (eukaryotic translation initiation factor 4E): S209 up; PMID 15349891, 17724079

Proteins with sites that go down (4):
- Eif4ebp1 (eukaryotic translation initiation factor 4E binding protein 1): T45 down; T36 down; S64 down; T69 down; PMID 11875068, 10942774, 20022946, 20227039, 15781656, 21659605
- Gsk3b (glycogen synthase kinase 3 beta): S9 down; PMID 17971449, 21659605
- Mtor (mechanistic target of rapamycin kinase): S2481 down; PMID 20022946, 21659605
- Rps6 (ribosomal protein S6): S235 down; S236 down; S240 down; S244 down; PMID 14990989, 18215134, 21659605, 16959574, 20227039
